# CPC016 ASC 24H-methoxy-6-harmalan-10.0

Organism: Homo sapiens
Source: Enrichr library LINCS L1000 Chem Pert
Set type: genes differentially expressed after treatment with a drug or compound
Resource: https://clue.io/

Up-regulated or higher (51):
- ABCC8 (ATP binding cassette subfamily C member 8)
- ADCY2 (adenylate cyclase 2)
- ADGRE5 (adhesion G protein-coupled receptor E5)
- AIMP2 (aminoacyl tRNA synthetase complex interacting multifunctional protein 2)
- ALDOB (aldolase, fructose-bisphosphate B)
- ANPEP (alanyl aminopeptidase, membrane)
- AOAH (acyloxyacyl hydrolase)
- AP3D1 (adaptor related protein complex 3 subunit delta 1)
- AP3S2 (adaptor related protein complex 3 subunit sigma 2)
- APBB2 (amyloid beta precursor protein binding family B member 2)
- ARHGAP25 (Rho GTPase activating protein 25)
- ARID1A (AT-rich interaction domain 1A)
- ATF4 (activating transcription factor 4)
- ATP6V1D (ATPase H+ transporting V1 subunit D)
- ATXN7L1 (ataxin 7 like 1)
- BABAM2 (BRISC and BRCA1 A complex member 2)
- BCR (BCR activator of RhoGEF and GTPase)
- BZW1 (basic leucine zipper and W2 domains 1)
- CALM1 (calmodulin 1)
- CAPN10 (calpain 10)
- CEP83 (centrosomal protein 83)
- CEP97 (centrosomal protein 97)
- CHAT (choline O-acetyltransferase)
- CHD7 (chromodomain helicase DNA binding protein 7)
- CHD8 (chromodomain helicase DNA binding protein 8)
- CLDN7 (claudin 7)
- CNOT6 (CCR4-NOT transcription complex subunit 6)
- CRIPT (CXXC repeat containing interactor of PDZ3 domain)
- CYP51A1 (cytochrome P450 family 51 subfamily A member 1)
- DKC1 (dyskerin pseudouridine synthase 1)
- EAF2 (ELL associated factor 2)
- EIF3M (eukaryotic translation initiation factor 3 subunit M)
- ELAC2 (elaC ribonuclease Z 2)
- EPOR (erythropoietin receptor)
- FAM163A (family with sequence similarity 163 member A)
- FGA (fibrinogen alpha chain)
- FSTL3 (follistatin like 3)
- GATA3 (GATA binding protein 3)
- GM2A (ganglioside GM2 activator)
- GRN (granulin precursor)
- HLA-DOA (major histocompatibility complex, class II, DO alpha)
- IFNA2 (interferon alpha 2)
- IKBKB (inhibitor of nuclear factor kappa B kinase subunit beta)
- KRT12 (keratin 12)
- LPAR2 (lysophosphatidic acid receptor 2)
- MBNL1 (muscleblind like splicing regulator 1)
- NALF2 (NALCN channel auxiliary factor 2)
- NR1I2 (nuclear receptor subfamily 1 group I member 2)
- PPP1R17 (protein phosphatase 1 regulatory subunit 17)
- RAD51C (RAD51 paralog C)
- ZWILCH (zwilch kinetochore protein)

Down-regulated or lower (66):
- AAK1 (AP2 associated kinase 1)
- ACSF2 (acyl-CoA synthetase family member 2)
- ADA (adenosine deaminase)
- ADRA1A (adrenoceptor alpha 1A)
- AGER (advanced glycosylation end-product specific receptor)
- AP1S1 (adaptor related protein complex 1 subunit sigma 1)
- APEH (acylaminoacyl-peptide hydrolase)
- APOC4 (apolipoprotein C4)
- ARHGEF10 (Rho guanine nucleotide exchange factor 10)
- ATP6V0E1 (ATPase H+ transporting V0 subunit e1)
- ATP6V1F (ATPase H+ transporting V1 subunit F)
- ATP8B2 (ATPase phospholipid transporting 8B2)
- CACNB2 (calcium voltage-gated channel auxiliary subunit beta 2)
- CAV2 (caveolin 2)
- CEP76 (centrosomal protein 76)
- CMAS (cytidine monophosphate N-acetylneuraminic acid synthetase)
- DECR2 (2,4-dienoyl-CoA reductase 2)
- FBLN2 (fibulin 2)
- GAPDH (glyceraldehyde-3-phosphate dehydrogenase)
- HSPG2 (heparan sulfate proteoglycan 2)
- HTR3A (5-hydroxytryptamine receptor 3A)
- IDUA (alpha-L-iduronidase)
- IFT122 (intraflagellar transport 122)
- IL16 (interleukin 16)
- INF2 (inverted formin 2)
- ING1 (inhibitor of growth family member 1)
- ISG20 (interferon stimulated exonuclease gene 20)
- ITGB3 (integrin subunit beta 3)
- ITSN1 (intersectin 1)
- KATNA1 (katanin catalytic subunit A1)
- KAZALD1 (Kazal type serine peptidase inhibitor domain 1)
- KAZN (kazrin, periplakin interacting protein)
- KDM6A (lysine demethylase 6A)
- KIAA0509
- LCN2 (lipocalin 2)
- LHX1 (LIM homeobox 1)
- LILRB3 (leukocyte immunoglobulin like receptor B3)
- LMX1B (LIM homeobox transcription factor 1 beta)
- LSM12 (LSM12 homolog)
- MAGI1 (membrane associated guanylate kinase, WW and PDZ domain containing 1)
- MEAK7 (MTOR associated protein MEAK7)
- MTMR4 (myotubularin related protein 4)
- NEMP1 (nuclear envelope integral membrane protein 1)
- NOS2 (nitric oxide synthase 2)
- NR3C1 (nuclear receptor subfamily 3 group C member 1)
- NRXN2 (neurexin 2)
- OR7E47P (olfactory receptor family 7 subfamily E member 47 pseudogene)
- PPP2R5A (protein phosphatase 2 regulatory subunit B'alpha)
- PREPL (prolyl endopeptidase like)
- PRKCI (protein kinase C iota)
- PROM1 (prominin 1)
- PRPF40A (pre-mRNA processing factor 40A)
- PYCR3 (pyrroline-5-carboxylate reductase 3)
- RPAIN (RPA interacting protein)
- SIGLEC8 (sialic acid binding Ig like lectin 8)
- SPICE1 (spindle and centriole associated protein 1)
- SYTL2 (synaptotagmin like 2)
- TCF20 (transcription factor 20)
- TLK1 (tousled like kinase 1)
- TNK2 (tyrosine kinase non receptor 2)
- YRDC (yrdC N6-threonylcarbamoyltransferase domain containing)
- ZKSCAN5 (zinc finger with KRAB and SCAN domains 5)
- ZNF148 (zinc finger protein 148)
- ZNF329 (zinc finger protein 329)
- ZP2 (zona pellucida glycoprotein 2)
- ZZEF1 (zinc finger ZZ-type and EF-hand domain containing 1)
